Gallic acid (hydrate)_CHP-212
Homo sapiens, Harmonizome dataset Tahoe Therapeutics Tahoe 100M Perturbation Atlas

Gallic acid (hydrate) perturbation in CHP-212 cell line (Tahoe Therapeutics)

Set type: drug perturbation
Association: gene-drug perturbation associations by differential expression of gene following drug perturbation
Measurement: gene expression by RNA-seq

Increased expression (100):
- AKAP12 (A-kinase anchoring protein 12)
- HSP90AB1 (heat shock protein 90 alpha family class B member 1)
- FAM13A (family with sequence similarity 13 member A)
- FNDC3B (fibronectin type III domain containing 3B)
- DDX1 (DEAD-box helicase 1)
- HILPDA (hypoxia inducible lipid droplet associated)
- NPM1 (nucleophosmin 1)
- HNRNPU (heterogeneous nuclear ribonucleoprotein U)
- EXT1 (exostosin glycosyltransferase 1)
- MSI2 (musashi RNA binding protein 2)
- DTNA (dystrobrevin alpha)
- HELZ (helicase with zinc finger)
- MEF2A (myocyte enhancer factor 2A)
- UBR5 (ubiquitin protein ligase E3 component n-recognin 5)
- ASPH (aspartate beta-hydroxylase)
- THSD4 (thrombospondin type 1 domain containing 4)
- NFAT5 (nuclear factor of activated T cells 5)
- RPL23 (ribosomal protein L23)
- RPS12 (ribosomal protein S12)
- PTMA (prothymosin alpha)
- PLAT (plasminogen activator, tissue type)
- CRH (corticotropin releasing hormone)
- HSP90B1 (heat shock protein 90 beta family member 1)
- COPA (coat protein complex I subunit alpha)
- PTPRD (protein tyrosine phosphatase receptor type D)
- VCL (vinculin)
- SLITRK6 (SLIT and NTRK like family member 6)
- UBA2 (ubiquitin like modifier activating enzyme 2)
- CCNY (cyclin Y)
- APP (amyloid beta precursor protein)
- LRFN5 (leucine rich repeat and fibronectin type III domain containing 5)
- RPL26 (ribosomal protein L26)
- SOS1 (SOS Ras/Rac guanine nucleotide exchange factor 1)
- HNRNPC (heterogeneous nuclear ribonucleoprotein C)
- PSD3 (pleckstrin and Sec7 domain containing 3)
- RASSF8 (Ras association domain family member 8)
- NRG1 (neuregulin 1)
- NPAS2 (neuronal PAS domain protein 2)
- UBE2E2 (ubiquitin conjugating enzyme E2 E2)
- MMAB (metabolism of cobalamin associated B)
- AUTS2 (activator of transcription and developmental regulator AUTS2)
- NDRG1 (N-myc downstream regulated 1)
- PTK2 (protein tyrosine kinase 2)
- PPFIBP1 (PPFIB scaffold protein 1)
- DDIT4 (DNA damage inducible transcript 4)
- ENO1 (enolase 1)
- GPBP1 (GC-rich promoter binding protein 1)
- WAC (WW domain containing adaptor with coiled-coil)
- USP34 (ubiquitin specific peptidase 34)
- NALF1 (NALCN channel auxiliary factor 1)
- ARID1B (AT-rich interaction domain 1B)
- NUCKS1 (nuclear casein kinase and cyclin dependent kinase substrate 1)
- ARIH1 (ariadne RBR E3 ubiquitin protein ligase 1)
- PHIP (PHIP subunit of CUL4-Ring ligase complex)
- FERMT2 (FERM domain containing kindlin 2)
- ASH1L (ASH1 like histone lysine methyltransferase)
- KMT2C (lysine methyltransferase 2C)
- OGA (O-GlcNAcase)
- ARID4B (AT-rich interaction domain 4B)
- SMURF2 (SMAD specific E3 ubiquitin protein ligase 2)
- SEPTIN2 (septin 2)
- PCM1 (pericentriolar material 1)
- MAP3K1 (mitogen-activated protein kinase kinase kinase 1)
- REV3L (REV3 like, DNA directed polymerase zeta catalytic subunit)
- CTNNA1 (catenin alpha 1)
- LMAN1 (lectin, mannose binding 1)
- SPARC (secreted protein acidic and cysteine rich)
- TOP1 (DNA topoisomerase I)
- DYRK1A (dual specificity tyrosine phosphorylation regulated kinase 1A)
- FXR1 (FMR1 autosomal homolog 1)
- MYH10 (myosin heavy chain 10)
- RSL1D1 (ribosomal L1 domain containing 1)
- PARD3 (par-3 family cell polarity regulator)
- ASCC3 (activating signal cointegrator 1 complex subunit 3)
- KMT2E (lysine methyltransferase 2E (inactive))
- HSPA5 (heat shock protein family A (Hsp70) member 5)
- HIVEP2 (HIVEP zinc finger 2)
- BNIP3L (BCL2 interacting protein 3 like)
- HSPA9 (heat shock protein family A (Hsp70) member 9)
- NIPBL (NIPBL cohesin loading factor)
- DNMBP (dynamin binding protein)
- KDM3A (lysine demethylase 3A)
- NEK7 (NIMA related kinase 7)
- DYNC1H1 (dynein cytoplasmic 1 heavy chain 1)
- PRPF40A (pre-mRNA processing factor 40A)
- RBM26 (RNA binding motif protein 26)
- SOX9 (SRY-box transcription factor 9)
- ANKRD17 (ankyrin repeat domain 17)
- MDM2 (MDM2 proto-oncogene)
- TIMP3 (TIMP metallopeptidase inhibitor 3)
- LDHA (lactate dehydrogenase A)
- ZFR (zinc finger RNA binding protein)
- PTPRK (protein tyrosine phosphatase receptor type K)
- IGF2BP2 (insulin like growth factor 2 mRNA binding protein 2)
- PICALM (phosphatidylinositol binding clathrin assembly protein)
- MYCN (MYCN proto-oncogene, bHLH transcription factor)
- ERRFI1 (ERBB receptor feedback inhibitor 1)
- CSNK1G1 (casein kinase 1 gamma 1)
- DST (dystonin)
- ANKRD11 (ankyrin repeat domain 11)

Decreased expression (100):
IGF2, GAPDH, ACTG1, COL1A1, SYT1, RPL19, PABPC1, BPTF, RPL38, RPS15, NFKBIZ, BCAS3, TMTC2, GATA3, PKM, RPL35A, DDX17, RBMS3, EGR1, RPL13A, GULP1, TAPBP, DDX56, MEF2D, PDZRN3,
B2M, NCOR2, TMSB10, DCAF7, POTEF, RPS23, SLC6A6, LGALS3BP, FBXO28, LSAMP, ATP5F1B, RC3H1, ZNFX1, NME2, SLC16A3, RPL37A, CEP112, RBM20, PRKCA, PHOX2B, PCNX2, RAB3GAP2, LRBA, STXBP5, ATP2B4,
TTC17, NFIB, NCOA7, THBS1, DLC1, XPO7, CTNNB1, EIF1, TGOLN2, DEK, TTBK2, EPHA6, SCLT1, LAMA5, SCN9A, CALD1, AGO2, KDM5A, PCDH9, RAB7A, ZSWIM6, LMNA, OLA1, POLR2A, RPS10,
CDH2, SSR2, ZRANB2, ANK3, RPS29, TRPS1, RABEP1, RUNX1, ZNF251, EZH1, H1-0, NPAS3, LINGO2, ZNF652, SMAD6, NRF1, COL6A1, AVL9, DNAAF9, RPS5, STAT3, CYB5R3, GLI3, CENPE, HAND2
